Set: Pharmacophore Nanoscale Discover Self-Delivering GSE154323 1
Species: Homo sapiens
Database: Enrichr library RNAseq Automatic GEO Signatures Human
Study: GSE154323
Set type: genes differentially expressed between conditions of a GEO RNA-seq study

Up-regulated or higher (250):
ACLY, ADIPOR2, AFF4, AHNAK2, AKAP12, ANKHD1, ANKRD12, AP3D1, ARFGEF2, ARHGAP21, ARHGEF26, ATG14, ATP6V0D1, ATP6V1E1, BAZ2A, BEST1, BTG1, CA11, CACNB1, CALD1, CAMK1D, CAST, CCDC91, CCNB1IP1, CCNG1,
CCNG2, CDK19, CENPBD1P, CENPI, CEP104, CEP55, CETN2, CFDP1, CHD2, CHD5, CHMP2B, CIT, CLCN5, CLTA, CREB3L3, CREBL2, CREBRF, CSF1, CTSL, CYP51A1, DBI, DBP, DCAF11, DCP1A, DENND4C,
DHCR7, DPYSL2, DSTYK, DUSP3, EIF3A, ELL, ELOVL6, EPB41, ERBIN, ESCO1, ESF1, ETV6, FAAP20, FADS1, FAM114A1, FAM50A, FBXL18, FBXO25, FBXO33, FDFT1, FLYWCH1, FMR1, FNDC3A, FNIP1, FOXH1,
FOXN3, GABARAP, GGNBP2, GIGYF2, GKAP1, GM2A, GNPDA1, GOLGA4, HABP4, HADHA, HHLA1, HIVEP1, HLA-E, HMGCR, HMGCS1, HPCA, HPS1, HSPA1B, IFT54, IGF2R, INSIG1, IPMK, IRS2, ISY1, ITSN2,
JMJD1C, JMY, KAT14, KIF1A, KLF13, KLF6, KLHL24, KPNA6, LAMC1, LAMP2, LEMD2, LITAF, LPIN1, LRP10, LRR1, LRRC58, LRRFIP1, LSS, MAP3K2, MAP3K4, MAP4, MAPDA, MARCHF9, MCTP1, ME1,
MGA, MKNK2, MLLT10, MMAB, MRNIP, MSANTD3, MTHFR, MTND4P12, MTRNR2L10, MTRNR2L6, MVK, MXI1, NBPF9, NCOA6, NDRG4, NEU1, NKIRAS2, NPC2, NRDC, NSDHL, OGA, OPTN, OSBPL8, PATL1, PCGF1,
PCYOX1, PCYT2, PDGFA, PDP2, PFKFB2, PGPEP1, PHF3, PHLDA2, PIK3C2A, PIP4P1, PLCXD3, PLEKHA4, PLTP, PNPLA3, POLR3A, POLR3GL, POMT2, PPARGC1B, PPIG, PPP1R15A, PPP1R3E, PRPF38B, PSG9, PUM1, RAB11FIP1,
RAB29, RABEP1, RB1CC1, RBBP6, RCOR1, RDH11, RHOQ, RNASEK-C17orf49, RP11-10O17.1, RP11-113I24.1, RPL13A, RPP38, RRAGC, RRAGD, RSRC2, SASH1, SAT1, SC5D, SCD, SEPTIN11, SETDB2, SH3BP5, SHOX, SHOX2, SLC17A5,
SLC2A3, SLC30A3, SLC38A7, SLK, SOX12, SPAG9, SPR, SPRING1, SQLE, SQSTM1, SRGAP2B, SRGAP2C, ST13, SYF2, TAPBP, TCEAL4, TCEAL9, TENT5A, THRA, TIPE1, TKT, TLCD2, TMEM144, TMEM200B, TMEM53,
TMEM97, TOB2, TRAPPC2L, TRIM69, TSC1, TTC3, UBA52, UBE2I, UBE2S, UBXN7, USP42, USP9X, WARS1, WASF2, WASHC2A, WASHC2C, WBP4, WDFY1, WHAMMP3, WNK4, YPEL2, ZBTB43, ZC3H6, ZNF347, ZRANB3

Down-regulated or lower (250):
WDPCP, FUS, CENPK, SHISA9, HNRNPDL, MRE11, NECTIN3, PHLDB2, PRPF39, POLA1, KHK, WDR20, TAF15, ZWINT, RRM2, SFXN1, NUP205, NT5C3A, ZNF326, ADAM32, CELSR1, NT5E, COL1A2, COL5A2, CENPV,
SZT2, CDC6, FANCD2, GINS4, ANKRD36, TMEM220, COTL1, GPD2, GLMN, MCM10, CLSPN, ADAM9, UBE2N, KIF18B, CCDC14, DCBLD1, MT-ATP8, GINS2, ATP13A3, CTSB, CCAR2, SERPINB9, H1-3, SLC30A5, FAM107B,
ZNF724, EIF1AX, RGS4, GEN1, PDIA4, MYLIP, TMEM165, TM4SF1, PYROXD1, RCN2, URB1, PIGK, CAPZA1, DHX9, CDCA7, WDR76, ANXA1, YY2, TGM2, PREP, UHRF2, PGAP1, PTPRF, RANBP6, SRSF6,
LCMT2, NCEH1, ELAC1, HIRIP3, TMEM259, TMEM70, TAF1A, DPY19L4, SDF2, BRCA1, PRCP, GTF2H5, DTL, CENPQ, TMEM167B, WDR36, IVNS1ABP, TTI1, DHFR, PSMG2, MYCBP, SMAGP, ANKRD20A7P, ELOC, MT-ND2,
WTIP, ATP2A2, FKBP10, MT-CO1, DDHD1, H2AC13, FERMT1, ITGB1, HMGB1, TLCD5, PSMA1, MCFD2, UNC50, MTBP, TARDBP, MT-ND4L, SMN2, IKBIP, MT-ND1, ZNG1C, MALL, FAM149B1, MT-ND6, AFAP1, MTATP6P1,
CD44, MT-ND4, SRSF1, DOCK11, CCT5, FZD6, FSTL1, TXNDC5, FAR2, RGMB, CTSC, FIGNL1, PDE8B, MT-CO3, BRCA2, MTHFD2L, H1-2, PMPCB, XRCC2, ABCE1, GOLT1B, LIMD1, SNX5, CHRNA5, CENPP,
STXBP4, ATG4D, SERINC5, TNFSF18, ADGRG6, CUL2, UAP1, DDX5, EMP1, FICD, GTF2E1, PTX3, TMEM168, TMEM185B, TMEM45A, CRIM1, PIGS, SPOPL, RAPH1, DOCK7, MT-ND3, CIRBP, EFHC1, CDC25A, INTU,
CHST14, RAD51AP1, MT-ND5, PUS7L, NHSL2, SMURF2, EBNA1BP2, FAM111B, LRRC4C, TPMT, PDE8A, ZGRF1, EXO1, UCK2, HNRNPC, SRRM1P2, MYBL1, COX16, WDR74, ADIPOR1, CREB5, TAP2, LDHA, CENPU, ODC1,
FBXO5, NEDD4, CAVIN2, PRKDC, RANBP1, S1PR5, MTND2P28, MIPOL1, SFT2D2, ADAM10, TFPI, PRIM1, MT-CO2, PITPNA, WWTR1, RFC4, UBA5, VCL, MT-ATP6, NOL3, PNO1, ANKRD36C, MAGOHB, HELLS, SRSF7,
IARS1, RELCH, MRPL57, GTF2H2, SEMA3C, PCNA, AMD1, MCM6, SLC35F6, ZNF254, FAM76B, DRC11, NDUFAF6, EMG1, RP11-124L9.2, MCM4, MALSU1, AVEN, SERPINE1, PDIA3, TMED9, DNA2, MBP, RWDD2A, SEC16A
